Set: BA-13-CC32_10uM
Species: Homo sapiens
Database: Harmonizome dataset NIBR DRUG-seq U2OS MoA Box Gene Expression Profiles
Description: Dose=10uM, [(3R)-1-[2-oxo-2-(pyrimidin-4-ylamino)ethyl]-1-azoniabicyclo[2.2.2]octan-3-yl] 2-hydroxy-2,2-dithiophen-2-ylacetate, Muscarinic M3 Antagonists;Muscarinic M1 Antagonists;Muscarinic M2 Antagonists targeting CHRM3 (Novartis, 86611385)
Link: https://pubchem.ncbi.nlm.nih.gov/compound/86611385
Set type: drug perturbation
Association: gene-drug perturbation associations by differential expression of gene following drug perturbation
Measurement: gene expression by RNA-seq

Increased expression (1):
- MYL2 (myosin light chain 2)
